Organism: Homo sapiens
Source: Enrichr library LINCS L1000 Chem Pert Consensus Sigs
Set type: genes differentially expressed after treatment with a drug or compound
Resource: https://maayanlab.cloud/sigcom-lincs/#/Download

Up-regulated or higher (247):
ZNF423, SORL1, S100A9, S100P, MRPL15, BAG2, TGFB1, ADH5, CASP2, KIF2A, TNC, ADRB2, ODC1, NUTF2, TGIF1, TRIB2, HMOX1, EIF2S3, GOLGA8A, WSB2, EBAG9, MYC, KRT13, GALNT10, ZIC1,
RGS4, SLC4A4, ID3, MOXD1, FOSL1, MMP3, SMC1A, S100A8, SLC7A1, KLF2, MARCKS, OLFM4, SPRY2, CCNA2, HSPH1, LIPT1, CA2, STXBP2, HIRA, MMP9, MTERF3, SMAD1, CNN3, KRR1, TSPYL5,
HBB, ZWILCH, CDK2AP1, RCAN1, EIF5A, GNAS, CBFB, DIMT1, ST6GAL1, CREB3L1, CDCA4, SCRN1, TMPRSS4, MGP, MICAL2, SLC2A10, NGRN, MAN1C1, TYROBP, BAX, ABHD2, PCLAF, SLC25A46, SIM2, PHF11,
RHOBTB3, POU2AF1, RRAGD, ZYX, ASNS, CREM, OSMR, ZFAND1, SUPV3L1, DUOX2, TPM4, DEFA4, PPP2R5E, SULF1, CRISP3, CDH11, PLAUR, DUSP5, TCIM, PROM1, SSBP1, FBXO21, ANXA3, UGCG, SPINK1,
C4BPA, RAB23, GLUL, G0S2, BEX4, RETN, DLD, GREM1, DNAJC2, MID1IP1, TSPAN5, RAMP1, UAP1, RHOB, BCAT1, NUPR1, SRGN, HP, CEACAM6, GPI, IER3, PPP4R1, LAMP3, MXRA7, ID1,
HSD17B6, AZIN1, PHLDA1, E2F5, FKBP11, NPM3, NDUFV2, PDP1, HSPA8, STEAP1, LCN2, PHACTR2, P2RX5, WTAP, THBS1, IKZF1, SS18, TRIM22, STEAP3, LBH, PDGFA, PUS7, PCP4, TMEM47, CREB1,
CAMP, ITGA6, EVI2A, SYNJ2, B3GALNT1, LTF, SLC7A11, SMURF2, SIDT1, RCN2, CNN1, PTPRD, HSP90AA1, PNMA1, REV1, THAP12, TXNDC9, PNO1, HNRNPL, RRS1, ZFPM2, PKIA, ARAP2, PFN2, CEMIP,
HMGB1, CPE, CCT2, DBN1, VWF, ORM1, PPP4R3A, CXCL8, SST, HOMER1, PRRX1, SLC25A32, EEF1E1, PENK, LYZ, GPNMB, FABP5, CEACAM8, CD44, COMP, POLR2I, RBM34, IL13RA2, NCOA1, COX7B,
TRIB1, APRT, ABCC4, SCGB1A1, THBS4, SMAP1, DLC1, JMJD6, ZSCAN18, KRT19, SPRR3, ESRP1, LYRM2, MPO, CADPS2, RGS10, CYP4B1, ITGB2, NAMPT, SPARCL1, CCND1, DKK1, SEL1L3, TRAPPC2L, DES,
EPHA3, KPNA4, ALDH1A3, CDKN1B, PIP4K2B, ARPC1B, PIAS2, NPY, NUP93, CETN3, CCN1, C1QA, ETS1, ARMCX2, SEH1L, MBP, ELN, LY96, PTX3, IGFBP5, PIK3R1, LOX

Down-regulated or lower (248):
ITPA, KLHL21, MAMLD1, PPL, DSC1, GABRP, GSTP1, TNFSF10, ABCC3, GRAMD1C, SLC47A1, CYB5A, NOTCH1, FBXO11, CDC42, CCNL2, BTK, ME1, CLEC11A, TFEC, KLK5, GBA3, TJP2, SNRPB, USH1C,
LDOC1, HOXC6, ORC1, TGFBR3, LUC7L3, CA9, PDXDC1, ETNK1, CCR2, DPP4, KLK8, SMPDL3A, KRT17, KRT2, CARHSP1, CLTB, HOXB6, KLK6, PDK4, JUP, CTH, HSPA6, KIAA0930, SDF4, EIF1AY,
HOMER3, ALDH9A1, TMEM45A, FLG, GNAL, SOX10, MSMO1, SRSF5, TMPRSS3, SERPINB2, COBL, KRT81, ANG, TST, IL17RB, EFNA1, MRPS2, NPY1R, TBXA2R, MME, OPN3, TM4SF20, ARHGAP29, CPS1, PXMP2,
HAL, SLC27A2, PMM1, RABAC1, DSG1, ZNF266, SQLE, LGR4, CDKN2A, GLRX, NSG1, USP9Y, CWH43, GPX3, CA12, CLTC, SLC3A1, ATP6V1D, IPO13, OSR2, NID1, RETSAT, VGLL4, SLC19A2, L1CAM,
VCAN, RAB40B, TCEA2, STAP1, NXF3, IRS2, TXNIP, CDSN, EDF1, CALML3, KDM3A, PECR, FDFT1, CD34, SIDT2, SLC16A1, TRAPPC3, AOC1, RIN2, ELOVL4, BTBD3, ACADM, MT1E, GLA, MTMR11,
LCE2B, SCGB2A2, GOLGA8H, SCGB1D2, METTL17, PYCARD, CPM, FGFR3, RNF167, CTSC, CALML5, MBOAT7, ETFDH, PRDX1, KRT14, GALNT11, RXRA, TNFAIP2, ANXA13, ALOX15B, DHRS1, BCAP31, SERPINB7, LGALS2, TKTL1,
EFNB2, APOD, RPS4Y1, KMO, EPS8L1, ABCD3, KLK10, SLC16A4, ADIPOQ, TMEM230, TUFT1, DHCR24, KDM5D, AIM2, TM7SF2, TNFSF4, IGSF3, MCAM, PDZK1, DPM3, DDX3Y, ARPP19, ACADVL, SERPINA5, AHNAK,
UBR4, INSIG1, STUB1, FXYD2, TYRO3, PAEP, CXCL14, EPB41L3, P2RY14, LGR5, NVL, RLF, CYP26B1, SFRP1, KIF1B, ITPRID2, CCNG2, AZGP1, APMAP, LRP2, NID2, PCK1, CD46, SLC39A14, HMGCR,
CCL2, PACSIN2, TLR4, CCL8, DEGS1, GSTM3, TM9SF3, HOXB7, FAR2, DAPK1, NSFL1C, IARS2, HEATR1, COL15A1, MLEC, DEFB1, KAZN, KLK7, PCNA, TNS3, KCNN2, GK, CXCL10, CST6, CST3,
IMPA2, PLXNB2, PTGER2, VNN1, MAP3K8, HPSE, CIDEA, CCN3, BST2, HMGCS1, GRN, COL4A6, CREBL2, CTSV, ABCG2, SERPINE2, GAS1, AKR1A1, KRT1, GAL, DEPP1, TM4SF4, FMO1

Set: UCL-2077
